Gene list: Myeloid-Targeted Immunotherapies Act Synergy GSE108753 3
Species: Mus musculus
Database: Enrichr library RNAseq Automatic GEO Signatures Mouse
Study: GSE108753
Set type: genes differentially expressed between conditions of a GEO RNA-seq study

Up-regulated or higher (250):
Cyp4f18, Tdg, Sorl1, Mcpt8, Pycard, Ugt1a6b, F13a1, Pin4-ps, Rlf, Add3, Hdac4, Nfil3, Tax1bp1, B4galt3, Xbp1, Vrk1, Irf2bp2, Gab2, Sp140l2, Pbld2, Osm, B3gnt5, Lrrc56, Lyz2, Mfsd8,
Pitpnb, Tcp11l2, Deaf1, Ffar2, Sell, C3, Ptger2, Ccl24, Gm17195, Mboat7, Cpa3, Edn1, F5, Dram1, Ctse, Sytl1, Tmem71, Alox15, Bcl10, Atrn, 9830107B12RIK, Zcchc24, Vcan, Tbxas1, Myo1d,
Srfbp1, F930017D23Rik, Klf13, Ppt1, Ccr3, Rin3, Rab44, Lmna, Ero1a, Rrp1b, Prkaa1, Gm26587, Eif5a, P2ry2, Adgrg3, Xdh, Nedd4, Surf4, Yod1, Inpp5b, Kbtbd7, Hsdl2, Cwc22, Adora3, Klf7,
Gm15280, Alox5, Hap1, Padi4, Slc30a7, Sla, Sclt1, Med7, Syne1, H2-D1, Gapt, C1galt1c1, Tha1, Cd37, Myd88, Ly6c2, Klf6, Lrmda, Fcer1a, Serp1, Catsperd, Flot2, Cfap43, Arap3, Ndufaf7,
Alox5ap, Borcs5, Tsc22d3, Anxa1, Dok2, Tec, Sdccag8, Tmem9b, St3gal4, Glipr2, Dnase2b, Arhgdib, Hk2, Sytl3, Muc20, Ldhb, Zfp382, Nrros, Gda, Cebpe, Ogt, Siglecf, Card19, Adora2b, RP24-560O24.2,
Chil3, Arsg, Gpr35, Mrgpra4, Ms4a2, Ibtk, Fosl2, Gpi1, Junb, Neo1, Cd300lf, Per1, Fgfr1, Ptpn1, Vsir, Jaml, Pstpip1, Nt5c3, Retnlg, Impact, Zfp109, Ints6l, Htr1b, Eif1a, Tent5c,
Klf5, Whr1, Mob3b, Pla2g3, Tmem33, Ugt1a7c, Fam110a, Aqp9, Slfn2, Rnd3, Taldo1, Ren1, Itga5, Cd7, Cd177, Ahr, Deptor, Atp13a3, Cass4, Alkbh4, Cdkn2d, Septin3, Mical1, Uba3, Mapk8,
Cyp11a1, Cd69, Atp11b, Fam217b, Plk3, Hp, Lilra6, Fn1, Csf1, Aldh2, Ccpg1, Arid5a, Zc3h7a, S100a10, Pomk, Btk, Gng2, Pde3b, Rgcc, Tes, Ell2, Armcx3, Plaur, Lgals3, Marchf7,
Cd80, Eif4e3, Gata2, Il6, Tbc1d10c, Myadm, Fkbp5, P2ry14, Gm5733, Camkk1, Kdm6b, Ak2, Ube3d, Cd200r3, Id1, Fxyd5, Nhsl2, Arhgap15, Txnip, Golga5, Cask, Il4, Gbp7, Klhl6, Zyx,
Cd24a, Vim, Treml2, Arhgap26, Rgs18, Mgst1, Pim1, Trio, Lhx1, Msx3, Ppp1r15b, Rab37, Hgf, Dmxl2, 6820431F20Rik, Frmd6, Mcemp1, Mmp8, Ear6, Rnf113a1, Rab11fip4, Srxn1, Ly6a2, Ston2, Ccl6

Down-regulated or lower (250):
Asap2, Elmod3, Cyb561, Gpnmb, Ctsw, 1500009L16Rik, mt-Co2, Nkg7, Acp2, Tmsb4x, Pltp, Cavin2, Ctif, Arhgap27, Atp4a, Ifit2, Dnaaf5, H2-Ab1, Fcna, Cd36, Neil1, Upf2, Ubd, Cmbl, Pld3,
Zfand6, Plppr4, Pdcd1lg2, C1qa, Cenpv, Tnfrsf11a, Ephx2, Slc4a3, Cavin1, Haus3, Fcgrt, B3glct, Rasl2-9, Galnt12, Slc22a23, Apol7c, Slc46a3, Il7, Sparcl1, Lgmn, Map2k6, Tiam2, Gm12959, Slamf9, Afp,
Bcl2, Idi1, Cirbp, Agpat3, Cenpe, Apod, Tnf, Igf1, Mnat1, Hes1, Syngr1, Lacc1, Zmym1, C1qc, Trem2, Sh2d2a, Ifit3, Arhgap29, Aif1, Ccnd2, Axl, Dmpk, Akr1c18, Vwa3b, Septin8,
Rsad2, Dnah12, Gm12577, Ttc4, Spn, Lck, Hace1, Xcl1, Spats2, Ift172, Cdk14, Ccdc192, Heg1, 1700066M21Rik, Gm15931, Serpinb6a, Cldn20, Nr4a1, Acta1, Ly6a, Fxyd2, Gm2a, Zscan30, Pmel, Treml4,
Dusp2, Bcl2a1d, Tmem176a, Grk3, Lyve1, Ska2, Adgre4, Nhsl3, Ltbp4, Cln8, Il9r, Tubb1, Jrk, Acy3, Ciita, Gngt2, Rhbdf1, Tnfrsf9, Rarres1, Slco2b1, Ace, Btbd3, Wwp1, Ly6d, F11r,
Zfp324, Ftl1-ps1, Plagl2, Cxcl10, Spic, Cgnl1, Acsl3, Cyb5r3, Ms4a7, Itgal, Lef1, Nup188, Gbp9, Trgc4, Nrp2, Zfyve9, mt-Co3, Phf21b, Ftl1, H2-Aa, Plin3, Tmem176b, D5Ertd579e, Eno3, Fcgr4,
Krt5, H2-Eb1, Snx24, Mfge8, Lilra5, Clu, 1110032F04Rik, Cd207, Gpr85, Trgc2, Castor2, Gins3, Icmt, Abcg3, Pald1, Lig4, Jag2, Zcchc3, Rps4l, Sh3pxd2a, Mccc2, Snx22, Kctd4, Lrsam1, Pf4,
Paqr4, Treml1, Cd300e, Shtn1, Fgd5, Prxl2b, Pvrig, H2-DMb1, Fbn2, Klf4, Phf11b, Apol9b, Isyna1, Fabp5, Angel1, Dnase1l3, Tgfbr3, Cacna1b, C1qb, Bcl2a1a, Tnfaip8l3, Isoc1, Dppa3, Icos, Zfp59,
Apoe, Srms, Nudt2, Fabp4, Gdpd1, Trbc1, Nrgn, Smyd5, S1pr5, Mthfd2, Esrp1, Iglc3, Plin2, mt-Cytb, Fdps, Cbr2, Phf11a, Kif19a, Enpep, Ppia, Fabp3, 4930438A08Rik, Crxos, Slc12a2, Smpdl3b,
Cd74, Tmem42, Echdc1, Csf1r, Pkd1, Fblim1, Akap12, Kpna3, Pianp, Cep112, AY761185, Dcstamp, Mreg, Gm15550, Ppbp, Bub1b, Ighm, Cdk5rap1, Mtbp, Lamb2, Myl9, Gm14410, Mapk11, Ceacam15, Zfp180
